Organism: Homo sapiens
Source: Enrichr library Diabetes Perturbations GEO 2022
Set type: genes differentially expressed in disease samples or models against controls
Resource: https://appyters.maayanlab.cloud/#/Gene_Expression_T2D_Signatures

Down-regulated or lower (147):
AADACL2, AADACL3, ADGRG4, AGER, ALAS2, AMIGO3, AMPD1, ANGPTL5, ANKRD1, AP1M2, APLN, BAMBI, BEND4, BPIFA3, CA1, CCL18, CCL3, CCL4, CCL8, CD200R1, CD28, CD7, CELA2A, CHRM4, CIMAP1C,
CIMAP1D, CKMT1A, CKMT1B, CLEC4G, CLIC6, CNKSR1, CNTN4, CNTN6, CR2, CRYBB1, CXCL10, CYP19A1, CYTL1, DDX3Y, DHH, DMRTC2, DNAJC25-GNG10, DPEP1, DRC10, DRD1, EGR2, EPHB3, ERICH6B, ESM1, F13A1,
F5, FAM151A, FER1L6, FLNC, FRZB, GABRB2, GABRG1, GRAMD1C, GRM5, GSTM1, GSTT2, GTF2A1L, HBA2, HBD, HBG1, HEATR9, HLA-DQA2, HLA-DRB3, HLA-DRB5, HPGDS, HSD11B1, HTR7, IFNG, INHBA, INSM1,
ISY1-RAB43, JCHAIN, JPH2, KCNA1, KCNA2, KCNA6, KCNMA1, KCNQ3, KLRB1, KRT14, KRT16, KRTAP5-8, LBP, LILRA3, LRRC70, LYVE1, MFAP5, MMP7, MOXD1, MPZL2, MXRA5, NIPAL4, NR2E3, OCA2, OR2A2,
OR2W3, OR7A17, OSM, PCDH15, PEMT, PI15, PKP3, PLEK2, PPIAL4E, PPM1N, PROK2, PSAT1, PTPRD, PTPRZ1, PTX3, RAMP1, RGPD2, RIMBP3, RPS4Y1, RUMY4, SCAMP5, SERINC4, SERPINE1, SEZ6, SFRP2,
SIGLEC16, SLC6A7, SLC9A2, SRPX2, STMN2, STON1-GTF2A1L, SYCE3, TDRD15, TFAP2C, TGFB2, TKTL2, TNF, TNMD, TRAT1, TUBB2B, UBE2QL1, UGT1A6, USP17L4, USP9Y, VSTM2L, XKRX, ZFY

Gene list: GSE143319 HealthyvsObese Hs SubcutAdipose
Study: GSE143319
